Organism: Homo sapiens
Source: Enrichr library LINCS L1000 Chem Pert
Set type: genes differentially expressed after treatment with a drug or compound
Resource: https://clue.io/

Up-regulated or higher (43):
- EHMT1 (euchromatic histone lysine methyltransferase 1)
- RNF34 (ring finger protein 34)
- CEP135 (centrosomal protein 135)
- CPNE6 (copine 6)
- EP300 (EP300 lysine acetyltransferase)
- POLD4 (DNA polymerase delta 4, accessory subunit)
- MVB12B (multivesicular body subunit 12B)
- NOX1 (NADPH oxidase 1)
- KCNMA1 (potassium calcium-activated channel subfamily M alpha 1)
- TOX4 (TOX high mobility group box family member 4)
- CCL5 (C-C motif chemokine ligand 5)
- ABR (ABR activator of RhoGEF and GTPase)
- IFNGR1 (interferon gamma receptor 1)
- NR0B2 (nuclear receptor subfamily 0 group B member 2)
- NPAS2 (neuronal PAS domain protein 2)
- C5 (complement C5)
- AKR1A1 (aldo-keto reductase family 1 member A1)
- RBCK1 (RANBP2-type and C3HC4-type zinc finger containing 1)
- INVS (inversin)
- PWP1 (PWP1 homolog, endonuclein)
- ANP32A (acidic nuclear phosphoprotein 32 family member A)
- NR0B1 (nuclear receptor subfamily 0 group B member 1)
- IL16 (interleukin 16)
- UBQLN2 (ubiquilin 2)
- ADRA1A (adrenoceptor alpha 1A)
- CHD5 (chromodomain helicase DNA binding protein 5)
- BTF3P11 (basic transcription factor 3 pseudogene 11)
- DTNA (dystrobrevin alpha)
- ANK1 (ankyrin 1)
- PRRC2C (proline rich coiled-coil 2C)
- SF1 (splicing factor 1)
- HAVCR1 (hepatitis A virus cellular receptor 1)
- ZNF329 (zinc finger protein 329)
- P2RY2 (purinergic receptor P2Y2)
- XK (X-linked Kx blood group antigen, Kell and VPS13A binding protein)
- ABCA1 (ATP binding cassette subfamily A member 1)
- TLCD3A (TLC domain containing 3A)
- PTK2B (protein tyrosine kinase 2 beta)
- SYNGR3 (synaptogyrin 3)
- ATP6V0E1 (ATPase H+ transporting V0 subunit e1)
- CFAP68 (cilia and flagella associated protein 68)
- LST1 (leukocyte specific transcript 1)
- HHLA1 (HHLA1 neighbor of OC90)

Down-regulated or lower (12):
- GAA (alpha glucosidase)
- DLK2 (delta like non-canonical Notch ligand 2)
- MAN2B1 (mannosidase alpha class 2B member 1)
- GRIN1 (glutamate ionotropic receptor NMDA type subunit 1)
- ASGR2 (asialoglycoprotein receptor 2)
- ZNF589 (zinc finger protein 589)
- CIAPIN1 (cytokine induced apoptosis inhibitor 1)
- H3C11 (H3 clustered histone 11)
- GOSR2 (golgi SNAP receptor complex member 2)
- ATXN2L (ataxin 2 like)
- KAT6A (lysine acetyltransferase 6A)
- IDH2 (isocitrate dehydrogenase (NADP(+)) 2)

Set: CPC006 HEC108 6H-bay 11-7821-10.0
